Proglumide-1125 mg/kg in CMC-Rat-Liver-1d
Rattus norvegicus, Enrichr library DrugMatrix

Set type: genes differentially expressed in rat or human cells and tissues after a compound
Resource: https://ntp.niehs.nih.gov/drugmatrix/

Up-regulated or higher (287):
Abcb11, Abcc2, Abcc6, Abhd14b, Abhd2, Acaa1b, Acaa2, Acadl, Acads, Acox2, Acsl1, Adh1c, Adh4, Ahcy, Aifm1, Ak3, Akr1c14, Akr7a3, Amacr, Amfr, Ang, Ankrd46, Aox1, Apoe, Araf,
Arg1, Asgr1, Asgr2, Atp5mc2, Atp6ap2, Atp9b, Azgp1, Bach1, Bcas2, Bet1, Bri3, Bsg, C4bpa, C5l1, C9, Canx, Cavin3, Cbr4, Cd302, Cdo1, Cdv3l1, Cebpa, Ces1c, Ces1e, CES5,
Cfap20, Cfi, Cldn3, Clic2, Clu, Cnn3, Coa5, Copb2, Copz1, Cp, Cpb2, Cpn1, Cpped1, Cpt1a, Cpt2, Csad, Cstb, Ctsc, Cxcl1, Cyb5a, Cyp17a1, Cyp1a2, Cyp2c6, Cyp2e1, Cyp3a18,
Cyp3a23-3a1, Cyp51, Dars1, Decr1, Degs1, Dhrs3, Dio1, Dmgdh, Uox, Dohh, Dpp4, Dpyd, Echs1, Eef2, Ehhadh, Eif2s2, Emc3, Enpp2, Ephx1, Erlin1, F5, Fabp1, Fabp7, Fads1, Fads2,
Fbp1, Fbxo9, Fgb, Fmo3, Foxa2, Fth1, Furin, Gadd45a, Gamt, Gdi2, Gk, Glyatl2, Gne, Gnpnat1, Grhpr, Grn, Gstm1, Gstt3, Guk1, Gusb, Hacl1, Hadh, Hadhb, Hao2, Herpud1,
Hibadh, Higd2a, Hmgcs1, Hnrnpa1, Hp, Hprt1, Hsd17b2, Hsd3b7, Hspa5, Igfbp3, Il6r, Irf2bpl, Isca2, Ivns1abp, Jade1, Kdelr1, Klf15, Klf9, Pnp, Klkb1, Kmt2b, Lamp2, Lcat, Lgals8, LOC679725,
LOC685548, Lurap1l, Lyve1, Macrod1, Manf, Map2k5, Mat1a, Mcee, Mfsd2a, Mgat2, Mgmt, Minpp1, Mpc1, Mpp1, Mrfap1, Mrpl32, Mrpl9, Msmo1, Mst1, Napa, Ndufa3, Ndufs7, Nipsnap3a, Nit1, Nme1,
Nop9, Npm1, Nr0b2, Nr1d2, Nsa2, Nudt4, Otc, Pck1, Pcsk6, Pdia3, Pecr, Perp, Pfdn5, Pfkfb1, Pgap6, Pgcka1, Pgrmc1, Pigr, Pigu, Plg, Pmpca, Pnpla2, Pold4, Pole4, Polg2,
Polr2i, Pon1, Prdx1, Psmc1, Puf60, Pxmp4, Rad23b, Rapgef4, Rarres2, Rcl1, Reep6, Retreg1, Retsat, RGD1561181, RGD1565157, Rida, Rnase4, Rnls, Rpl10, Rpl10a, Rps17, Rps20, Rpsa, Sar1b, Sc5d,
Scarb1, Sdf2l1, Sdhd, Sds, Selenbp1, Serp1, Serpina3c, Serpina3m, Serpind1, Serping1, Sert1, Shmt2, Slc10a1, Slc25a10, Slc25a20, Slc25a30, Slc25a33, Slc27a2, Slc2a2, Slc37a4, Slc38a2, Slc38a3, Slc40a1, Slc66a2, Slco1a1,
Smad5, Sparc, Srsf5, Stap2, Stard10, Stat3, Stau1, Stbd1, Stmp1, Sts, Stt3b, Suclg1, Sult1e1, Tmbim6, Tmed2, Tmem176a, Tmem205, Tpt1, Trap1, Tsku, Tst, Ttn, Txndc12, Ube2b, Ube2g2,
Ugdh, Ugp2, UGT1A6, Uqcrc2, Urah, Uso1, Vps29, Vtn, Wbp2, Xylb, Zfp354a, Zfp36

Down-regulated or lower (313):
Abtb2, Acadm, Acly, Acsl3, Acy1, Adamts1, Adipor2, Adora3, Adtrp, Afg3l2, Akap4, Akr1a1, Akr1d1, Alas2, Alb, Aldh3a2, Aldh6a1, Ankrd13c, Apcs, Apoa1, Apoa2, Apoa5, Apoc1, Arap1, Arhgef19,
Atp1b1, Atp5f1a, Atp5f1c, Atp5mc1, Atp5mc3, Atp5mf, Avpr1a, Babam2, Banf1, Bcap31, Bckdhb, Bkgd, Bmal1, C13h1orf115, C1qa, C1qbp, C1qc, C3, C5h1orf210, Ca3, Calm2, Capn15, Ccdc47, Ccl6, Cd63,
Cd74, Cdc42, Cdh1, Cdk1, Cfl1, Chchd3, Chka, Cisd1, Cisd3, Clk4, Clns1a, Clpx, Cmbl, Comt, Cops9, Creld2, Csrp1, Cth, Ctsh, Cxxc5, Cyp2a2, Cyp2c11, Cyp2c22, Cyp2f4, Dab2ip,
Dapk1, Dcxr, Depp1, Dnaaf9, Dnajc15, Dnajc3, Dpagt1, Dpys, Dusp11, Dusp7, Ebp, Eef1b2, Eif5, Emc10, Enpep, Enpp3, Ephx2, Esd, Etf1, Etfb, Fasn, Fbxo7, Fcna, Fem1b, Fetub,
Fgf9, Fh, Flna, Ftcd, G0s2, G6pc1, Gbe1, Gc, Gchfr, Gldc, Gls2, Glul, Gnmt, Gsta2, Gsta3, Gstp1, Haao, Havcr1, Hebp1, Hmgn1, Hnrnpk, Hnrnpm, Hrg, Hsd17b6, HSD3B,
Hspa8, Hspe1, Icam1, Id2, Ifrd1, Inhbe, Inmt, Insig2, Itih3, Itih4, Kank1, Kctd6, Kynu, Lamtor1, Larp4b, Ldhal1, Lgalsl, Lipc, LOC100125365, LOC120101643, LOC690768, Lrp1, Lrp11, Mal2, Man1a1,
Mbl1, Mgst1, Micos10, Mif, Mmp2, Mogs, Mpnd, Mrpl28, Mtarc1, Mtarc2, Mtch2, Mxd4, Ndufa5, Ndufb10, Ndufb5, Ndufv2, Nedd8, Nfe2l2, Nipsnap1, Nit2, Nlgn2, Nomo1, Notch2, Nptxr, Nr1h4,
Nrep, Nt5e, Ntmt1, Oaf, Osgin1, P4hb, Pabir1, Park7, Parp16, Pccb, Pdia4, Pemt, Pex5, Pfdn1, Pgam1, Pgk1, Phb2, Pitpnb, Pmvk, Pnrc1, Popdc2, Ppa1, Ppp1cc, Ppp1r3c, Prelid1,
Proc, Prodh1, Prodh2, Prph, Prxl2b, Psma4, Psma5, Psmb3, Psmb4, Psmb7, Psmc2, Psmd11, Psme1, Psmg1, Pts, Pxmp2, Pyroxd2, Rab11a, Rab38, Rab5if, Ran, Rbp1, Rcbtb2, RGD1309362, RGD1564906,
Rnaset2, Rnf10, Rnf8, Rpl12, Rpl23, Rpl29, Rpl32, Rpl35a, Rpl6, Rpp14, Rps11, Rps15, Rps19, Rps3a, Rps6, Rps7-ps20, Rps8, RT1-Da, Samm50, Scp2, Sdhb, Selenop, Serbp1, Serpina10, Serpina3n,
Shfl, Sigmar1, Slc16a1, Slc19a2, Slc22a1, Slc22a18, Slc22a7, Slc25a25, Slc34a2, Slc39a4, Slc39a8, Slco2b1, Smim14, Snx3, Sod2, Son, Sorbs2, Spcs3, Spp2, Srd5a1, Ssna1, Ssx2ip, St3gal6, Sult1a1, Sult2a1,
Sumo3, Tacr1, Tagln2, Tarbp2, Tbca, Tcp1, Tent2, Tfrc, Tgoln2, Thap3, Timm10, Timm23, Tmed7, Tmem150a, Tmem256, Tmem97, Tram1, Trappc13, Tsc22d1, Ttc13, Tuba1b, Tubb4b, Tubb5, Txn1, Txnip,
Tyrobp, Uba2, Ubl3, Uqcrh, Urod, Use1, Usp3, Usp5, Vdac3, Vegfa, Vps51, Zfand6, Zfp36l1
